# UBN1

Organism: Homo sapiens
Source: CM4AI KOLF21J CRISPRi Gene Perturbation Atlas, Harmonizome

Up-regulated genes (215):
ABCG8, ACKR1, ACKR5, ACTL10, ADGRG1, ADIRF, ADRA1B, AKR7L, ANGPTL3, ANKRD34A, ARFGAP3, ARHGAP20, ASB17, BTBD16, C13orf46, C3orf62, C7orf57, C8orf48, CALCA, CBLN2, CBX8, CCDC137, CCDC170, CCDC187, CCDC87,
CDC42EP4, CEACAM8, CELA3A, CFAP107, CFAP157, CFAP97D2, CHST5, CIB3, CIMIP2B, CNNM1, COX7A2, COX7B2, CPT1B, CRABP1, CTPS2, CTU1, CYP26C1, CYP3A4, DEPP1, DHH, DHRS9, DIP2B, DSG3, ECM1, EDN3,
ENPP3, EQTN, ERP27, F11R, F7, FAM221B, FAM9B, FAR2, FBXO36, FBXO44, FETUB, FILIP1, FLII, FPR1, FPR2, GALNT5, GCKR, GJD2, GNLY, GPBAR1, GPHN, GREM1, GSTA1, GUCY1A1, GUCY2D,
H1-6, HTR3C, HUS1B, IL2RA, IL36R, INHBC, INSRR, KCNC2, KIAA1755, KLHDC9, KLK7, KRABD1, KRT86, LCN12, LEAP2, LEUTX, LIG3, LIMD1, LMOD3, LMX1A, LOC102724877, LOC124902436, LOC128125816, LRTM3, LTBR,
LTF, LYRM1, MAB21L3, MAGEB2, MAGIX, MAS1, MELTF, METTL2A, MLN, MOS, MPL, MRPL10, MSMP, MUC13, MUC16, MYBPHL, MYL10, MYL4, NDRG1, NECTIN4, NGB, NLRP9, NPFFR1, NT5DC4, NXPE2,
OR10A2, OR1B1, OR2AJ1, OR51A7, OR51B5, OR52H1, OR7D2, OR8D4, OSGEP, PASD1, PCDHGB5, PDSS1, PDYN, PF4V1, PHYHIPL, PLK5, PRG2, PRPF38B, PRR12, PRSS54, PRSS55, PSMA8, REELD1, RFX1, RNF148,
ROPN1B, RPA4, RPF2, RSPO3, RXFP3, SAMD5, SDR16C5, SEC13, SERPINA6, SHCBP1L, SHOX2, SIAH3, SIX3, SIX6, SLC22A9, SLC45A2, SLC6A4, SLC7A13, SMIM28, SOD1, SOWAHB, SP6, SPMAP2L, SPMIP2, STOML1,
STRIT1, TAS2R1, TBC1D28, TBX18, TBX21, TDRD9, THEM5, THRB, TIGD3, TIPE3, TLE6, TMEM212, TMEM235, TMOD4, TMPPE, TNIP3, TNNI3K, TPPP3, TRIM7, TRMO, TSGA13, TSPAN1, TUBB, TUBB1, TYRP1,
UBE2L5, UBQLNL, VCX3A, VPS26B, WDR7, WEE2, WFIKKN2, WNT10A, XRCC6, ZBED6, ZBTB42, ZEB2, ZNF215, ZNF362, ZSCAN21
